MGS731 Murine age11wk myocardium aortic banding failing v sham GSE36074
Mus musculus, Enrichr library SysMyo Muscle Gene Sets

Study: GSE36074
Set type: genes differentially expressed in disease samples or models against controls
Resource: http://sys-myo.rhcloud.com/

Up-regulated or higher (159):
Abat, Ace, Acta1, Adam9, Adamts2, Adamtsl2, Ankrd1, Anxa1, Anxa4, Anxa5, App, Arfgap3, Bcl2, Bdh1, Bgn, Calhm5, Ccn2, Ccnd2, Cd302, Cers6, Cilp, Clic1, Clic5, Cnksr1, Col15a1,
Col16a1, Col1a2, Col4a1, Col4a2, Col4a4, Col5a1, Col5a2, Col6a1, Col6a3, Col8a1, Comp, Comt, Cox19, Creb3l2, Crlf1, Ctdspl, Ctla2a, Ctsz, Des, Dio2, Dpysl3, E230013L22Rik, Edn3, Enah, Endod1,
Enpp1, Fam168a, Fat1, Fbn1, Fgl2, Fhl1, Fibin, Flnc, Frzb, Fxyd6, Fzd1, Gask1b, Gdf15, Gpc6, Hk1, Hspb6, Iah1, Igfbp7, Itga9, Itgb5, Itgbl1, Kif5b, LHFP, Lman1l, Lonp1,
Lox, Loxl2, Loxl3, Lrp1, Lrp11, Ltbp2, Ltbp3, Mafk, Meox1, Mfap4, Mfap5, Mgp, Mllt11, Msn, Mxra8, Myh7, Myl12a, Napepld, Nlrc3, Nmrk2, Nox4, Npdc1, Nppa, Npr3, Nrap,
Nucb2, Nupr1, Otulin, P3h2, P4ha1, Pamr1, Pcgf5, Pcolce, Pcolce2, Pdgfrl, Pdlim2, Pdlim5, Pfkp, Phlda3, Plcg2, Plcxd2, Plekho1, Postn, Ppic, Praf2, Prelp, Prkab2, Pkd1, Rasa3, Rbp1,
Rtn4, Serpine1, Serpinf1, Spp1, Sh3bgr, Sh3d19, Shisa3, Slc41a2, Slc66a3, Sparc, Sparcl1, Spcs3, Srpx2, St6galnac4, Star, Svep1, Synpo2l, Tbx15, Tgfb2, Thbs4, Tmbim1, Tnip1, Traf3, Trim16, Tspan17,
Ttll7, Twist1, Ubr5, Uchl1, Uck2, Vgll3, Wdfy1, Ydjc, Zc2hc1a
